Organism: Homo sapiens
Source: Enrichr library LINCS L1000 Chem Pert
Set type: genes differentially expressed after treatment with a drug or compound
Resource: https://clue.io/

Up-regulated or higher (101):
- ABCC8 (ATP binding cassette subfamily C member 8)
- AGRN (agrin)
- AGXT (alanine--glyoxylate aminotransferase)
- AKR1C3 (aldo-keto reductase family 1 member C3)
- ALDH7A1 (aldehyde dehydrogenase 7 family member A1)
- ALPK1 (alpha kinase 1)
- ANAPC5 (anaphase promoting complex subunit 5)
- ANKRD26 (ankyrin repeat domain 26)
- AP2S1 (adaptor related protein complex 2 subunit sigma 1)
- ARID4B (AT-rich interaction domain 4B)
- ASPN (asporin)
- ATG12 (autophagy related 12)
- ATP6V0A1 (ATPase H+ transporting V0 subunit a1)
- ATP9A (ATPase phospholipid transporting 9A)
- BBIP1 (BBSome interacting protein 1)
- BMP1 (bone morphogenetic protein 1)
- BTF3P11 (basic transcription factor 3 pseudogene 11)
- CD7 (CD7 molecule)
- CDC14A (cell division cycle 14A)
- COPZ1 (coat protein complex I subunit zeta 1)
- DCAF11 (DDB1 and CUL4 associated factor 11)
- DICER1 (dicer 1, ribonuclease III)
- DLEC1 (DLEC1 cilia and flagella associated protein)
- DUOX2 (dual oxidase 2)
- DUSP7 (dual specificity phosphatase 7)
- DYNC1LI2 (dynein cytoplasmic 1 light intermediate chain 2)
- ECPAS (Ecm29 proteasome adaptor and scaffold)
- EPS8 (EGFR pathway substrate 8, signaling adaptor)
- ESR1 (estrogen receptor 1)
- FBXL15 (F-box and leucine rich repeat protein 15)
- FBXO24 (F-box protein 24)
- FERMT2 (FERM domain containing kindlin 2)
- GATA2 (GATA binding protein 2)
- GPR65 (G protein-coupled receptor 65)
- GRK6 (G protein-coupled receptor kinase 6)
- HNRNPH2 (heterogeneous nuclear ribonucleoprotein H2)
- HUNK (hormonally up-regulated Neu-associated kinase)
- HUS1 (HUS1 checkpoint clamp component)
- IDH3A (isocitrate dehydrogenase (NAD(+)) 3 catalytic subunit alpha)
- IGF1R (insulin like growth factor 1 receptor)
- IGKC (immunoglobulin kappa constant)
- IKBKB (inhibitor of nuclear factor kappa B kinase subunit beta)
- IL16 (interleukin 16)
- INO80B (INO80 complex subunit B)
- INPP5B (inositol polyphosphate-5-phosphatase B)
- ITCH (itchy E3 ubiquitin protein ligase)
- ITGB3 (integrin subunit beta 3)
- KBTBD2 (kelch repeat and BTB domain containing 2)
- KCNQ2 (potassium voltage-gated channel subfamily Q member 2)
- KDM4A (lysine demethylase 4A)
- KERA (keratocan)
- KLHL9 (kelch like family member 9)
- KRIT1 (KRIT1 ankyrin repeat containing)
- KRT31 (keratin 31)
- LAMA2 (laminin subunit alpha 2)
- LHCGR (luteinizing hormone/choriogonadotropin receptor)
- LOC145678
- MAB21L1 (mab-21 like 1)
- MLEC (malectin)
- MSX1 (msh homeobox 1)
- NPAS2 (neuronal PAS domain protein 2)
- NPBWR2 (neuropeptides B and W receptor 2)
- NPRL3 (NPR3 like, GATOR1 complex subunit)
- NPTN (neuroplastin)
- NR0B1 (nuclear receptor subfamily 0 group B member 1)
- NR0B2 (nuclear receptor subfamily 0 group B member 2)
- NR2F6 (nuclear receptor subfamily 2 group F member 6)
- NRXN3 (neurexin 3)
- P2RY14 (purinergic receptor P2Y14)
- P2RY2 (purinergic receptor P2Y2)
- PMP22 (peripheral myelin protein 22)
- PMPCA (peptidase, mitochondrial processing subunit alpha)
- PNLIPRP2 (pancreatic lipase related protein 2 (gene/pseudogene))
- PPP2R3B (protein phosphatase 2 regulatory subunit B''beta)
- PRG4 (proteoglycan 4)
- PRRC2A (proline rich coiled-coil 2A)
- PSMA7 (proteasome 20S subunit alpha 7)
- PTMA (prothymosin alpha)
- RARB (retinoic acid receptor beta)
- RTN3 (reticulon 3)
- RUNX1 (RUNX family transcription factor 1)
- RUSF1 (RUS family member 1)
- SIGLEC8 (sialic acid binding Ig like lectin 8)
- SOS2 (SOS Ras/Rho guanine nucleotide exchange factor 2)
- SPICE1 (spindle and centriole associated protein 1)
- ST3GAL6 (ST3 beta-galactoside alpha-2,3-sialyltransferase 6)
- SULT1E1 (sulfotransferase family 1E member 1)
- SYTL2 (synaptotagmin like 2)
- TALDO1 (transaldolase 1)
- TANC2 (tetratricopeptide repeat, ankyrin repeat and coiled-coil containing 2)
- TATDN2 (TatD DNase domain containing 2)
- TAX1BP1 (Tax1 binding protein 1)
- TM9SF1 (transmembrane 9 superfamily member 1)
- TRIB3 (tribbles pseudokinase 3)
- WASHC3 (WASH complex subunit 3)
- WNT7A (Wnt family member 7A)
- WSB2 (WD repeat and SOCS box containing 2)
- XK (X-linked Kx blood group antigen, Kell and VPS13A binding protein)
- YRDC (yrdC N6-threonylcarbamoyltransferase domain containing)
- ZNF492 (zinc finger protein 492)
- ZNF768 (zinc finger protein 768)

Down-regulated or lower (47):
- ADCY2 (adenylate cyclase 2)
- ASIC2 (acid sensing ion channel subunit 2)
- ATF7IP (activating transcription factor 7 interacting protein)
- ATP6V1E1 (ATPase H+ transporting V1 subunit E1)
- C11orf71 (chromosome 11 open reading frame 71)
- CALML5 (calmodulin like 5)
- CAT (catalase)
- CDC6 (cell division cycle 6)
- CEACAM21 (CEA cell adhesion molecule 21)
- CENPC (centromere protein C)
- CIB2 (calcium and integrin binding family member 2)
- CLDN7 (claudin 7)
- COG7 (component of oligomeric golgi complex 7)
- CSRNP2 (cysteine and serine rich nuclear protein 2)
- CSRP2 (cysteine and glycine rich protein 2)
- CTDP1 (CTD phosphatase 1)
- DENND3 (DENN domain containing 3)
- DPP6 (dipeptidyl peptidase like 6)
- DSCC1 (DNA replication and sister chromatid cohesion 1)
- DSG2 (desmoglein 2)
- DUSP4 (dual specificity phosphatase 4)
- EML3 (EMAP like 3)
- FNDC3A (fibronectin type III domain containing 3A)
- FOS (Fos proto-oncogene, AP-1 transcription factor subunit)
- FOXO1 (forkhead box O1)
- HCG4B (HLA complex group 4B)
- HFE (homeostatic iron regulator)
- HLF (HLF transcription factor, PAR bZIP family member)
- HLTF (helicase like transcription factor)
- HOXA10 (homeobox A10)
- HYOU1 (hypoxia up-regulated 1)
- KLHL21 (kelch like family member 21)
- MAP3K4 (mitogen-activated protein kinase kinase kinase 4)
- MIF (macrophage migration inhibitory factor)
- NCK2 (NCK adaptor protein 2)
- NIPSNAP2 (nipsnap homolog 2)
- NPC1 (NPC intracellular cholesterol transporter 1)
- OXCT1 (3-oxoacid CoA-transferase 1)
- PARP2 (poly(ADP-ribose) polymerase 2)
- PYGL (glycogen phosphorylase L)
- RALGDS (ral guanine nucleotide dissociation stimulator)
- RFC2 (replication factor C subunit 2)
- RPN1 (ribophorin I)
- RSU1 (Ras suppressor protein 1)
- TFDP1 (transcription factor Dp-1)
- TIMM9 (translocase of inner mitochondrial membrane 9)
- TIPARP (TCDD inducible poly(ADP-ribose) polymerase)

Gene list: CPC006 SKLU1 6H-pp-30-11.1
